Myelinating Oligodendrocyte-Enriched Genes In Mouse Cortex PMID25186741
Homo sapiens, Enrichr library HDSigDB Human 2021

Study: PMID:25186741
Set type: gene signatures collected for Huntington's disease research
Resource: https://www.hdinhd.org/

Genes (39):
ACY3 ADAP1 ADSS1 APOD ARSG ASPA CARNS1 CDC42EP2 CENPB CLDN11 CRYAB EFHD1 GJB1 GSN HAPLN2 HCN2 INF2 INSC ITGB4 KIF5A MAL MBP MOG NDRG1 NOL3
OPALIN PDLIM2 PLAAT3 PLEKHB1 PPP1R14A PRR18 RFTN1 SLC45A3 SLCO3A1 TBC1D9B TF TP53INP2 TPPP3 TRAK2
